# Clonidine (hydrochloride)_CFPAC-1

Organism: Homo sapiens
Source: Harmonizome dataset Tahoe Therapeutics Tahoe 100M Perturbation Atlas
Set type: drug perturbation
Association: gene-drug perturbation associations by differential expression of gene following drug perturbation
Measurement: gene expression by RNA-seq

Clonidine (hydrochloride) perturbation in CFPAC-1 cell line (Tahoe Therapeutics)

Increased expression (100):
- SPTBN1 (spectrin beta, non-erythrocytic 1)
- HSPA5 (heat shock protein family A (Hsp70) member 5)
- MYH9 (myosin heavy chain 9)
- DCBLD2 (discoidin, CUB and LCCL domain containing 2)
- HSP90B1 (heat shock protein 90 beta family member 1)
- SMAD3 (SMAD family member 3)
- PLEC (plectin)
- ASPH (aspartate beta-hydroxylase)
- AHNAK (AHNAK nucleoprotein)
- CTNND1 (catenin delta 1)
- ANKRD11 (ankyrin repeat domain 11)
- TSC22D2 (TSC22 domain family member 2)
- HIF1A (hypoxia inducible factor 1 subunit alpha)
- NHS (NHS actin remodeling regulator)
- PTPN14 (protein tyrosine phosphatase non-receptor type 14)
- ELL2 (elongation factor for RNA polymerase II 2)
- APOL1 (apolipoprotein L1)
- SEMA3C (semaphorin 3C)
- HIVEP2 (HIVEP zinc finger 2)
- OGA (O-GlcNAcase)
- APP (amyloid beta precursor protein)
- BICC1 (BicC family RNA binding protein 1)
- ITGA2 (integrin subunit alpha 2)
- ARHGAP5 (Rho GTPase activating protein 5)
- PPARD (peroxisome proliferator activated receptor delta)
- MT1X (metallothionein 1X)
- ERRFI1 (ERBB receptor feedback inhibitor 1)
- WWTR1 (WW domain containing transcription regulator 1)
- BCAR3 (BCAR3 adaptor protein, NSP family member)
- MAP4K4 (mitogen-activated protein kinase kinase kinase kinase 4)
- NRIP1 (nuclear receptor interacting protein 1)
- CRIM1 (cysteine rich transmembrane BMP regulator 1)
- SH3RF1 (SH3 domain containing ring finger 1)
- AREG (amphiregulin)
- MACF1 (microtubule actin crosslinking factor 1)
- ITGB1 (integrin subunit beta 1)
- SAMD4A (sterile alpha motif domain containing 4A)
- SLC38A2 (solute carrier family 38 member 2)
- HNRNPH1 (heterogeneous nuclear ribonucleoprotein H1)
- HSP90AB1 (heat shock protein 90 alpha family class B member 1)
- CANX (calnexin)
- PDIA4 (protein disulfide isomerase family A member 4)
- GALNT2 (polypeptide N-acetylgalactosaminyltransferase 2)
- FAM3C (FAM3 metabolism regulating signaling molecule C)
- EPAS1 (endothelial PAS domain protein 1)
- DSCAM (DS cell adhesion molecule)
- HILPDA (hypoxia inducible lipid droplet associated)
- BRD2 (bromodomain containing 2)
- FNDC3B (fibronectin type III domain containing 3B)
- HUWE1 (HECT, UBA and WWE domain containing E3 ubiquitin protein ligase 1)
- HNRNPA2B1 (heterogeneous nuclear ribonucleoprotein A2/B1)
- DSPP (dentin sialophosphoprotein)
- ARRDC3 (arrestin domain containing 3)
- NAMPT (nicotinamide phosphoribosyltransferase)
- KDM3A (lysine demethylase 3A)
- AHR (aryl hydrocarbon receptor)
- LUC7L3 (LUC7 like 3 pre-mRNA splicing factor)
- SEL1L (SEL1L adaptor subunit of SYVN1 ubiquitin ligase)
- XPO1 (exportin 1)
- PRELID2 (PRELI domain containing 2)
- TMEM51 (transmembrane protein 51)
- MT2A (metallothionein 2A)
- NAV2 (neuron navigator 2)
- MYOF (myoferlin)
- CHST15 (carbohydrate sulfotransferase 15)
- SFTPA2 (surfactant protein A2)
- NR3C1 (nuclear receptor subfamily 3 group C member 1)
- IMMP2L (inner mitochondrial membrane peptidase subunit 2)
- AP2B1 (adaptor related protein complex 2 subunit beta 1)
- NFE2L1 (NFE2 like bZIP transcription factor 1)
- JAK1 (Janus kinase 1)
- PABPC1 (poly(A) binding protein cytoplasmic 1)
- TOP1 (DNA topoisomerase I)
- WSB1 (WD repeat and SOCS box containing 1)
- CAPRIN2 (caprin family member 2)
- AHNAK2 (AHNAK nucleoprotein 2)
- PDZD8 (PDZ domain containing 8)
- MAL2 (mal, T cell differentiation protein 2)
- SMYD3 (SET and MYND domain containing 3)
- RASA2 (RAS p21 protein activator 2)
- UBASH3B (ubiquitin associated and SH3 domain containing B)
- RBM39 (RNA binding motif protein 39)
- NCKAP1 (NCK associated protein 1)
- ACTN1 (actinin alpha 1)
- MKNK2 (MAPK interacting serine/threonine kinase 2)
- CHD1 (chromodomain helicase DNA binding protein 1)
- OLA1 (Obg like ATPase 1)
- CDC73 (cell division cycle 73)
- CTBP2 (C-terminal binding protein 2)
- RPL3 (ribosomal protein L3)
- TRA2A (transformer 2 alpha homolog)
- ADGRG6 (adhesion G protein-coupled receptor G6)
- HOOK2 (hook microtubule tethering protein 2)
- COXFA4L3 (cytochrome c oxidase associated subunit FA4L3)
- NPM1 (nucleophosmin 1)
- FLNA (filamin A)
- KYNU (kynureninase)
- CTNNB1 (catenin beta 1)
- CEP250 (centrosomal protein 250)
- SLC35F5 (solute carrier family 35 member F5)

Decreased expression (100):
IGFBP3, CP, ERO1A, MAML2, HLA-B, MMP7, TANC2, FUT8, DTNA, RCOR1, F3, CD55, EGR1, SYNE2, SERPINB1, LAMA4, LAMB3, B2M, MCU, HLA-A, FTH1, HMGA1, POTEF, NDRG1, PARD3,
ANXA2, BLZF1, NCKAP5, KRT19, PLAT, S100A6, RAB7A, TMEM165, HSP90AA1, SLC5A3, TPM4, SEMA3A, BCAT1, OSMR, IFIT2, PDE4D, TAPBP, ISG15, LAMC2, MUC16, PLAU, PRKCA, CEMIP, CLIC4, ADAM28,
SCD, PARP14, BMPR2, CAMK1D, RSAD2, TBL1XR1, SLC6A14, MUC4, UBE2H, FHIP1A, SERPINA1, MRPS6, IFI27, SESTD1, MEF2A, LAMA5, SLCO3A1, EHBP1, ZC3HAV1, GAPDH, ARHGAP32, SLC7A11, HMGCS1, HSPG2, MUC5AC,
ACTG1, ANTXR2, HLA-E, GNAS, RAD51B, CD74, RIN2, GPRC5A, PCDH7, S100A10, TMPRSS4, INPP4B, GBP2, DSG2, ITGA6, NRG1, ZMYND8, VCL, JUP, VIM, H2AC6, GNB1, MX2, IFIT3, ZFP36L1
